LRIG3
Homo sapiens, Harmonizome dataset CM4AI KOLF21J CRISPRi Gene Perturbation Atlas

leucine-rich repeats and immunoglobulin-like domains 3.  (NCBI Entrez Gene Database, 121227)

Set type: gene perturbation
Association: gene-gene perturbation associations by differential expression of gene A following perturbation of gene B
Measurement: gene expression by RNA-seq

Increased expression (205):
TLE6, CD209, NXPH4, GPR151, SSTR1, IL5RA, CLEC19A, UMOD, CXorf65, SKOR1, SCGN, USP26, FAM167A, PCDHA7, RLBP1, CPED1, FPR2, TBX20, TAOK1, TMPRSS11D, TMPRSS11A, VTN, TKTL1, DMRTC1B, SFTPB,
PTGER1, RPL3L, SPNS2, RGPD3, CRH, NAA11, SP6, C2orf78, ADAMTSL5, GFI1, ALPK2, CEP295NL, ASB17, NFAM1, TUBB8, SSTR3, TAS2R1, TNFSF18, GYPB, GPR20, AIPL1, SPATA31G1, HTD2, CCDC9B, H1-6,
ST6GALNAC2, GPR35, MYH6, FRG2C, FMO2, PROC, TMEM271, TBXT, CPLANE2, TEX53, LINC02268, NOTCH2NLB, CIMAP1B, EZHIP, SEPTIN12, MAJIN, CATSPERZ, PCARE, TMEM40, SPATA25, TACSTD2, SCRT2, CXCL16, MSX2, MSX1,
TMEM236, C3orf80, CCNG2, AMBN, HAPLN2, SLC45A2, SLAMF1, DYNLRB2, ABCA8, ARL14EPL, HNF1A, SOAT2, ABCB11, SAA1, OR2L2, MC1R, IRF5, HES2, MRLN, CPA3, MAB21L3, ISL2, CER1, RNF128, COPS2,
UTS2R, HLA-DQA1, MESP1, OCM, HPX, GOLGA6B, EDN2, EDN3, KLHL1, C11orf96, ADORA3, S100Z, ANKRD63, CDHR5, PRAMEF12, TBC1D10C, LY96, ZC3H12D, PHGR1, GFY, KCNA7, DRC1, SLC18A1, EIF4E1B, HLA-DQB2,
KRTAP2-3, CFI, CHST5, PSG9, CTRB1, SCNN1B, DMRT3, GSTA1, B4GALNT2, CRHBP, VAV1, PRH2, CA5A, PGR, LHX9, C11orf91, TEKT4, PRSS54, ZNF648, LHX2, GREM1, DMTN, DDN, EPX, EPO,
ARGFX, ATP6V0D2, DMRTC1, PTCRA, AMER2, TRPM1, USP34, APOL3, GPR50, GCM1, CSF2RB, ADAM29, GAD2, CCL25, TP53AIP1, FAM9C, RAMP3, GPT, KCNC2, TWIST1, PLA2G4E, GRM6, ACADL, CLPX, CFAP90,
PCDHB12, SLC7A7, MGAT1, ZNF608, ALAS2, HARBI1, FMO1, CFAP47, CETN2, C3orf70, CSNK2A1, KCNE3, AEBP1, TK1, NCMAP, SCGB2B2, LFNG, UBLCP1, TIPE3, EXO1, PPP1CB, SPINT2, TNNT2, CCDC107, PTMA,
ITGA4, STC2, SLC35E2B, ZNF850, ZNF160

Decreased expression (110):
- SLC46A3 (solute carrier family 46 member 3)
- IL15RA (interleukin 15 receptor subunit alpha)
- COL25A1 (collagen type XXV alpha 1 chain)
- ACHE (acetylcholinesterase (Yt blood group))
- GRM2 (glutamate metabotropic receptor 2)
- NFE2 (nuclear factor, erythroid 2)
- VPREB3 (V-set pre-B cell surrogate light chain 3)
- SPINT4 (serine peptidase inhibitor, Kunitz type 4)
- ALG10 (ALG10 alpha-1,2-glucosyltransferase)
- GDA (guanine deaminase)
- SYCP2 (synaptonemal complex protein 2)
- SERTM1 (serine rich and transmembrane domain containing 1)
- OVGP1 (oviductal glycoprotein 1)
- NYAP1 (neuronal tyrosine phosphorylated phosphoinositide-3-kinase adaptor 1)
- RASL10B (RAS like family 10 member B)
- ZNF284 (zinc finger protein 284)
- LYNX1 (Ly6/neurotoxin 1)
- EIF2AK4 (eukaryotic translation initiation factor 2 alpha kinase 4)
- SCRG1 (stimulator of chondrogenesis 1)
- CA7 (carbonic anhydrase 7)
- ABCG5 (ATP binding cassette subfamily G member 5)
- NTRK2 (neurotrophic receptor tyrosine kinase 2)
- AMDHD1 (amidohydrolase domain containing 1)
- MAP1LC3C (microtubule associated protein 1 light chain 3 gamma)
- C20orf204 (chromosome 20 open reading frame 204)
- RUMY3 (RUMY family member 3)
- SLC45A1 (solute carrier family 45 member 1)
- CNTN6 (contactin 6)
- GDPD4 (glycerophosphodiester phosphodiesterase domain containing 4)
- F5 (coagulation factor V)
- ALX4 (ALX homeobox 4)
- ARID1B (AT-rich interaction domain 1B)
- CCDC198 (coiled-coil domain containing 198)
- ESPNL (espin like)
- VXN (vexin)
- SBSN (suprabasin)
- PCDHGA2 (protocadherin gamma subfamily A, 2)
- CHRFAM7A (CHRNA7 (exons 5-10) and FAM7A (exons A-E) fusion)
- P2RX7 (purinergic receptor P2X 7)
- DES (desmin)
- CLDN9 (claudin 9)
- NPHP1 (nephrocystin 1)
- BTNL2 (butyrophilin like 2)
- PRRT1 (proline rich transmembrane protein 1)
- CATSPERQ (catsper channel auxiliary subunit theta)
- LMNTD2 (lamin tail domain containing 2)
- DLG2 (discs large MAGUK scaffold protein 2)
- HCN3 (hyperpolarization activated cyclic nucleotide gated potassium channel 3)
- TMEM79 (transmembrane protein 79)
- SLC6A8 (solute carrier family 6 member 8)
- SPACA6 (sperm acrosome associated 6)
- IL13RA1 (interleukin 13 receptor subunit alpha 1)
- MMP11 (matrix metallopeptidase 11)
- TMEM63A (transmembrane protein 63A)
- CUL9 (cullin 9)
- RPS6 (ribosomal protein S6)
- DEGS2 (delta 4-desaturase, sphingolipid 2)
- TRIM72 (tripartite motif containing 72)
- BCAN (brevican)
- ANO1 (anoctamin 1)
- TMEM145 (transmembrane protein 145)
- RHNO1 (RAD9-HUS1-RAD1 interacting nuclear orphan 1)
- PTPN12 (protein tyrosine phosphatase non-receptor type 12)
- PGD (phosphogluconate dehydrogenase)
- RRM2B (ribonucleotide reductase regulatory TP53 inducible subunit M2B)
- HNRNPA2B1 (heterogeneous nuclear ribonucleoprotein A2/B1)
- MARK2 (microtubule affinity regulating kinase 2)
- ASPH (aspartate beta-hydroxylase)
- VAMP8 (vesicle associated membrane protein 8)
- PTPRG (protein tyrosine phosphatase receptor type G)
- DPY19L3 (dpy-19 like C-mannosyltransferase 3)
- NXPH1 (neurexophilin 1)
- ZNF423 (zinc finger protein 423)
- SLC24A5 (solute carrier family 24 member 5)
- COL28A1 (collagen type XXVIII alpha 1 chain)
- CCNB1IP1 (cyclin B1 interacting protein 1)
- CYFIP2 (cytoplasmic FMR1 interacting protein 2)
- UACA (uveal autoantigen with coiled-coil domains and ankyrin repeats)
- DDIT4L (DNA damage inducible transcript 4 like)
- HABP4 (hyaluronan binding protein 4)
- SLC29A3 (solute carrier family 29 member 3)
- MIOS (meiosis regulator for oocyte development)
- DHRS2 (dehydrogenase/reductase 2)
- FYB2 (FYN binding protein 2)
- FAT2 (FAT atypical cadherin 2)
- PLA2G10 (phospholipase A2 group X)
- TMEM203 (transmembrane protein 203)
- PSMB5 (proteasome 20S subunit beta 5)
- RGS20 (regulator of G protein signaling 20)
- BPHL (biphenyl hydrolase like)
- CDC7 (cell division cycle 7)
- CD24 (CD24 molecule)
- KHDRBS3 (KH RNA binding domain containing, signal transduction associated 3)
- TMEM106A (transmembrane protein 106A)
- RALGAPB (Ral GTPase activating protein non-catalytic subunit beta)
- SH2B2 (SH2B adaptor protein 2)
- NHLRC3 (NHL repeat containing 3)
- EGFLAM (EGF like, fibronectin type III and laminin G domains)
- HOOK2 (hook microtubule tethering protein 2)
- SCAMP3 (secretory carrier membrane protein 3)
- ZNF615 (zinc finger protein 615)
- HMGA1 (high mobility group AT-hook 1)
- SIT1 (signaling threshold regulating transmembrane adaptor 1)
- ZCCHC8 (zinc finger CCHC-type containing 8)
- SUGT1 (SGT1 assembly cochaperone of MIS12 kinetochore complex)
- PKD1L3 (polycystin 1 like 3, transient receptor potential channel interacting)
- ZNF277 (zinc finger protein 277)
- VEPH1 (ventricular zone expressed PH domain containing 1)
- PRRT2 (proline rich transmembrane protein 2)
- TERF2 (telomeric repeat binding factor 2)
